CPC005 HT29 24H-salubrinal-10.0
Homo sapiens, Enrichr library LINCS L1000 Chem Pert

Set type: genes differentially expressed after treatment with a drug or compound
Resource: https://clue.io/

Up-regulated or higher (68):
ABCA5, ABCC6, ABHD6, ACAA2, ADD3, ADH5, ALDOC, ALOX5AP, APEH, ARHGAP35, ASMT, ATF4, ATP6V1C1, ATXN7L1, BCLAF1, BMP3, C6orf62, CD3G, CD4, CD81, CHRM5, CHRNG, COL19A1, COMT, DAP,
DR1, ECHS1, EHD3, EIF5B, FBLN1, FBXO38, FDFT1, FN1, H3C11, HEMK1, HLTF, HMG20B, HNRNPH2, IKBKB, IKBKE, ILK, MIR9-1HG, MNAT1, MTMR1, PLXDC1, PLXNA1, RAC2, RNASEH2A, RPL18, SDHAF3,
SIKE1, SLC22A1, SLC29A1, SQLE, SRGN, SSTR3, ZNF783, ZNF839, ZNHIT1, ZNHIT2, ZNHIT6, ZP2, ZPBP, ZRSR2, ZSCAN12, ZSCAN16, ZYX, ZZEF1

Down-regulated or lower (47):
ANGPT2, RAMP2, PRY, MAP2K2, HHLA1, KAT7, BZW1, GALE, DLGAP1, CTRB2, KRT31, INF2, CASKIN2, DTNA, RPS6KB1, ADRA1A, CUL4B, CDK10, KHDRBS3, TM4SF1, MTMR7, NBR1, APOC1, AOX1, PMEPA1,
ECEL1, NCR3, HAVCR1, PSMB5, PGAM1, LARP1, MPP3, ZNF512B, MEIS3P1, TCP10L3, ZKSCAN4, TG, PRL, TNFRSF25, IGF1R, IGFALS, GPR137, IL16, PAH, ING1, LDAH, TGFB2
